Organism: Mus musculus
Source: Enrichr library RNAseq Automatic GEO Signatures Mouse
Set type: genes differentially expressed between conditions of a GEO RNA-seq study

Up-regulated or higher (250):
Angptl2, Prc1, Apol10b, Trpv2, Lamc2, Nt5e, Emp1, RP23-284K1.5, Cass4, Lgals3, Incenp, Nectin1, Oit3, Ncapg, Prdm1, Mmp9, Alcam, Moxd2, Pvrig, Gm6637, Slc15a3, Ccrl2, Ca5b, Hif1a, Tnfrsf1b,
Atp2b4, Slc41a3, Arl5a, Oxsr1, Plxdc1, Sgms1, Osgin1, Gpr55, Havcr2, Cyfip1, Tdrd3, Vps54, Lag3, Ckap2l, Ston2, Aqp3, Fli1, Septin5, Trp53inp1, Arnt2, Grhl1, Dnase2a, Ikzf3, Smco4, Dck,
Mapk6, Adam8, Kansl1l, Kctd12, Rexo5, Il1rn, Cap2, Serpina3f, Aurkb, Prmt2ip, N4bp1, Optn, Ccna2, Paqr4, Slc25a24, Pbk, Snx9, Fuca2, Arhgap10, Myadm, Ccr1, Runx2, Cyp2s1, Serpina3g, Syngr3,
Lamc1, Mlkl, Hspa12a, Rapgef5, Ass1, Tmem221, Lilrb4a, AI467606, Ppp1r14c, Podnl1, Gna15, Kif4, Cdk6, Gzmb, Bcar1, Ky, Pard6g, Grn, Ehd1, Kif22, Slc52a3, Cenpf, Vsir, Tec, Slc16a3,
Fancd2, Pbx3, Rom1, Rap2a, Adam6a, Timp2, Mtbp, Coro2b, Metrnl, Septin11, Nek2, Mxd3, Ccr5, Rnase4, Ccr10, Rorc, Adap1, Ubash3b, Gm16042, Kif23, Ccr2, Rell1, Fam20a, Ehd4, Tmem140,
Casp3, Fam234a, Cela1, Ltb4r1, Clic4, Carhsp1, Fut8, Enpep, Ddx28, Gm8818, Gpr160, Gpr155, Picalm, Antxr2, Fzd6, Nusap1, Lsr, H1f0, Fgl2, Pkp3, Tmem37, Malt1, Postn, Entpd1, Tmem154,
Lrrfip2, Fignl1, Serpinf1, Ctnna1, Lgmn, Bub1, Adam12, Frmd5, Tmc3, Agpat4, Racgap1, Tigit, Lmnb1, Lilrb4b, Il17a, Sccpdh, Pola1, Kif11, Hlf, 1700012B07Rik, Rin2, Dsp, Ttc39c, Plekhf1, Krt18,
Gm2a, Epdr1, Mmd, Msrb3, Crlf2, Ccr3, Zfp52, F2rl2, Elmo1, Itgb7, Frmd4b, F2r, Renbp, Il21, Rapsn, Srxn1, Klf10, Tpx2, Ctsb, Mki67, Sack1g, Maf, Crmp1, Top2a, Pitpnc1,
Myo1f, Plin2, Cysltr1, 4930503L19Rik, Neb, Matk, Lrba, Pmm1, Rcbtb2, H2-Q2, Rbm24, Tmem106a, Cdkn2c, Cxcr6, Enpp1, Ppfibp1, Mcm6, Osbpl3, Mcoln2, Prg4, Tbc1d31, Il10, Timd5, Cep55, 1700001O22Rik,
Ccr4, Slc37a2, Lpar6, Glcci1, Kif18b, Dcun1d3, Plek, Anxa2, Ripply3, Neu3, Insm1, Trp73, Cpped1, Gzmk, Uevld, Il12rb1, 1500009L16Rik, Ncmap, Twsg1, Slc17a5, Samd11, Matn2, Galnt2, Aplp2, Lamp2

Down-regulated or lower (250):
Qpct, Fam163b, Lrp12, Tmem131l, Gsta4, Ccdc50, Parp8, Maged2, Sspo, Pygl, Map2k6, Gm3468, 2610042L04Rik, Parp3, Twist2, Pip5k1b, Serpina9, Kcnip2, Gtf2i, Mgat5, Plpp1, Cd86, Hsdl1, Gm3488, Mical3,
Gm3667, Vegfc, Pakap, Ankrd46, Ubxn11, Gabrr2, Gm3752, Susd4, Rere, Slc35g1, Plagl1, Gm3373, Rnf19a, Klhl3, Rnd3, Vangl2, Dync2i1, Begain, Brdt, Tgm2, 2510009E07Rik, Zfp286, 1110032F04Rik, Ppm1m, Fam43a,
Evl, Tespa1, Whrn, Mdn1, Gm3696, Smyd2, Kctd2, Zc4h2, Sesn3, Galnt14, Gm10409, Gm3005, Nectin2, Sh3bp5, Abhd8, Osbpl6, Alox15, Lta, Slc16a5, St8sia1, Sh2b3, Trat1, Dscam, Bzw2, Ncf1,
Fcrl5, Neurl3, Gm3411, Arhgap20, Tmem38a, Dgat2, Pdlim1, St6gal1, Art4, D830030K20Rik, Pstpip2, Actg2, Noxa1, Mob3b, Gm8206, Ndrg3, Tnfsf14, Nedd4l, Cd40lg, Nbn, St8sia6, Rassf5, Dleu7, Tmem121b, Pla2g4f,
Bicdl1, Ca11, Pim2, Myc, Rnf32, Aldh2, Wnt3, Naip5, Inpp5f, Ebi3, Spsb1, Gm8281, Hdac9, Gm2974, Fcrl1, Nsg2, Tnfsf11, Aff3, Gm3170, Pheta1, Treml2, Chn2, Pik3r3, Lif, Scn11a,
Pdxk, Nicn1, Cd96, Spef2, Gm3739, Bcl2, Naip6, Slamf7, Arhgap24, H2-Oa, Selp, Gm3500, Lysmd2, Dennd2d, Nod1, Egr4, Cripto, Prickle1, Bcl7a, Gm3512, Igsf3, Btla, Nek6, Pak1, Vcam1,
Serpinc1, Lrig1, Capn3, Abcd3, Abat, 1700025G04Rik, Id3, Znrf1, Rragd, Fzd8, Marcksl1, Swap70, Apol11b, Bcl2l14, Maneal, Gm3383, Mccc1, Lad1, Gata1, Gm3194, Dclk2, App, Stra6, Gm3020, Amigo2,
Pus7, Gm17641, Cnksr3, Gm2897, Gm3629, Adamtsl2, Gm10406, Gpr83, Gm3252, Liph, Ift80, Gm3164, Gm5796, Fggy, Pde7a, Tns1, Crim1, Asap1, Gm8108, Tcf7, Pde11a, Cd160, Cx3cl1, Derl3, Gm3002,
Colq, Fhad1, Synpo, Dzip1, Pafah1b3, Bcam, Txnrd3, Emilin1, Wnt10a, Hdgfl3, Csf2ra, Socs1, Sardh, Bcl6, Ivd, Irag2, Ptk2, Gm3348, Sapcd1, Kynu, Fibcd1, Dusp4, Ncoa7, Lamp1, B4galnt1,
Sh3bgrl2, Plekha1, Dnah7a, Bcat1, Adgrg1, Eno3, Zfp773, Peli2, Nfix, Lamtor3l, Adh1, Npas2, Scmh1, Degs2, Klf4, Pik3ip1, Eepd1, AB124611, Bach2, Ubash3a, Alpl, Kcnip3, Tcf7l1, Slc22a2, Klf3

Set: Transcriptomes Il35-Treg Cells Blimp1-Treg GSE103456 1
Study: GSE103456
